# Gallic acid (hydrate)_C32

Organism: Homo sapiens
Source: Harmonizome dataset Tahoe Therapeutics Tahoe 100M Perturbation Atlas
Set type: drug perturbation
Association: gene-drug perturbation associations by differential expression of gene following drug perturbation
Measurement: gene expression by RNA-seq

Gallic acid (hydrate) perturbation in C32 cell line (Tahoe Therapeutics)

Increased expression (100):
- SERPINE2 (serpin family E member 2)
- VIM (vimentin)
- AKAP12 (A-kinase anchoring protein 12)
- ASPH (aspartate beta-hydroxylase)
- HILPDA (hypoxia inducible lipid droplet associated)
- HSP90AB1 (heat shock protein 90 alpha family class B member 1)
- CD109 (CD109 molecule)
- NAMPT (nicotinamide phosphoribosyltransferase)
- ENO1 (enolase 1)
- FMN1 (formin 1)
- HSP90B1 (heat shock protein 90 beta family member 1)
- BNIP3 (BCL2 interacting protein 3)
- CALD1 (caldesmon 1)
- TPR (translocated promoter region, nuclear basket protein)
- NPM1 (nucleophosmin 1)
- S100A6 (S100 calcium binding protein A6)
- GDF15 (growth differentiation factor 15)
- IGFBP3 (insulin like growth factor binding protein 3)
- TPT1 (tumor protein, translationally-controlled 1)
- EGLN1 (egl-9 family hypoxia inducible factor 1)
- ATP1A4 (ATPase Na+/K+ transporting subunit alpha 4)
- PTMA (prothymosin alpha)
- IGFBP5 (insulin like growth factor binding protein 5)
- IFI16 (interferon gamma inducible protein 16)
- PI15 (peptidase inhibitor 15)
- RPL37A (ribosomal protein L37a)
- FMNL2 (formin like 2)
- TIMP3 (TIMP metallopeptidase inhibitor 3)
- PTTG1IP (PTTG1 interacting protein)
- HSP90AA1 (heat shock protein 90 alpha family class A member 1)
- RPS12 (ribosomal protein S12)
- CANX (calnexin)
- SFTPA2 (surfactant protein A2)
- HLA-B (major histocompatibility complex, class I, B)
- OXR1 (oxidation resistance 1)
- IGF2BP3 (insulin like growth factor 2 mRNA binding protein 3)
- ARHGAP5 (Rho GTPase activating protein 5)
- GOLGA4 (golgin A4)
- HIF1A (hypoxia inducible factor 1 subunit alpha)
- CDC73 (cell division cycle 73)
- DSTN (destrin, actin depolymerizing factor)
- PDIA3 (protein disulfide isomerase family A member 3)
- MDM2 (MDM2 proto-oncogene)
- NAP1L1 (nucleosome assembly protein 1 like 1)
- CSNK1A1 (casein kinase 1 alpha 1)
- PRRC2C (proline rich coiled-coil 2C)
- PITPNC1 (phosphatidylinositol transfer protein cytoplasmic 1)
- ST3GAL6 (ST3 beta-galactoside alpha-2,3-sialyltransferase 6)
- CPEB2 (cytoplasmic polyadenylation element binding protein 2)
- FRMD4A (FERM domain containing 4A)
- RPS3 (ribosomal protein S3)
- DST (dystonin)
- RPS2 (ribosomal protein S2)
- KTN1 (kinectin 1)
- RPS8 (ribosomal protein S8)
- KMT2C (lysine methyltransferase 2C)
- UBR5 (ubiquitin protein ligase E3 component n-recognin 5)
- HSPA5 (heat shock protein family A (Hsp70) member 5)
- TANC1 (tetratricopeptide repeat, ankyrin repeat and coiled-coil containing 1)
- PACSIN2 (protein kinase C and casein kinase substrate in neurons 2)
- ZNF292 (zinc finger protein 292)
- B2M (beta-2-microglobulin)
- LDHA (lactate dehydrogenase A)
- HNRNPU (heterogeneous nuclear ribonucleoprotein U)
- ITPR1 (inositol 1,4,5-trisphosphate receptor type 1)
- PGK1 (phosphoglycerate kinase 1)
- ACSL3 (acyl-CoA synthetase long chain family member 3)
- RTN4 (reticulon 4)
- SPARC (secreted protein acidic and cysteine rich)
- JARID2 (jumonji and AT-rich interaction domain containing 2)
- CTNNB1 (catenin beta 1)
- OGA (O-GlcNAcase)
- STAT1 (signal transducer and activator of transcription 1)
- CAMSAP2 (calmodulin regulated spectrin associated protein family member 2)
- EIF3A (eukaryotic translation initiation factor 3 subunit A)
- NPC1 (NPC intracellular cholesterol transporter 1)
- RPL26 (ribosomal protein L26)
- LUC7L2 (LUC7 like 2, pre-mRNA splicing factor)
- ERRFI1 (ERBB receptor feedback inhibitor 1)
- PRKRIP1 (PRKR interacting protein 1)
- VMP1 (vacuole membrane protein 1)
- CENPF (centromere protein F)
- REV3L (REV3 like, DNA directed polymerase zeta catalytic subunit)
- XPO1 (exportin 1)
- PLIN2 (perilipin 2)
- PAFAH1B1 (platelet activating factor acetylhydrolase 1b regulatory subunit 1)
- GCC2 (GRIP and coiled-coil domain containing 2)
- ESYT2 (extended synaptotagmin 2)
- CSDE1 (cold shock domain containing E1)
- AKAP9 (A-kinase anchoring protein 9)
- DCBLD2 (discoidin, CUB and LCCL domain containing 2)
- SET (SET nuclear proto-oncogene)
- RO60 (Ro60, Y RNA binding protein)
- RAB1A (RAB1A, member RAS oncogene family)
- WSB1 (WD repeat and SOCS box containing 1)
- DYNLT3 (dynein light chain Tctex-type 3)
- RB1CC1 (RB1 inducible coiled-coil 1)
- FBXO7 (F-box protein 7)
- NFE2L1 (NFE2 like bZIP transcription factor 1)
- CD63 (CD63 molecule)

Decreased expression (100):
GAPDH, FN1, MT2A, PABPC1, EGR1, ICAM1, LOC112694756, MAGI2, CD74, FOSL1, ACTG1, NPAS2, IMMP2L, VGF, NAV1, CHSY1, NDRG1, CDK14, POTEF, NAV2, ERO1A, SEMA3A, P4HB, MKLN1, TMTC2,
TAGLN2, RUNX1, PPFIA4, TPD52, TNPO3, TOP2A, SGO2, TMEM178B, PHLDA1, EPS8, TIMP2, RFX7, EGLN3, AHNAK, FTH1, NHSL1, MACROD2, ANKRD28, IGF2, EHBP1, LOC102724023, MEF2D, NLGN1, LGALS1, HMCN1,
NAV3, ATP2B4, TMEM123, PDPK1, TAPBP, DOCK4, STAU2, PAX3, CYB5R3, SCFD2, SCLT1, VTI1A, DYM, TRRAP, ARHGAP6, ETV6, CCNL1, SERPINA3, DIAPH2, IFITM3, EIF4A1, SRPK2, SNTB1, TEAD1, GANAB,
ATN1, MKI67, SND1, ST6GALNAC3, LGALS3BP, TM4SF1, KIAA1549L, YTHDF3, FUS, NRP2, TIAM2, CBFB, NRCAM, IFRD1, NEGR1, CTSD, TNNC1, LPP, AGAP1, RAP1B, KIF14, TMEM135, TYW1B, COG5, BHLHE40
